BRD7
Homo sapiens, Harmonizome dataset LINCS L1000 CMAP CRISPR Knockout Consensus Signatures

bromodomain containing 7. This gene encodes a protein which is a member of the bromodomain-containing protein family. The product of this gene has been identified as a component of one form of the SWI/SNF chromatin remodeling complex, and as a protein which interacts with p53 and is required for p53-dependent oncogene-induced senescence which prevents tumor growth. Pseudogenes have been described on chromosomes 2, 3, 6, 13 and 14. Alternative splicing results in multiple transcript variants. [provided by RefSeq, Jul 2010] (NCBI Entrez Gene Database, 29117)

Link: https://ncbi.nlm.nih.gov/gene/29117
Set type: gene perturbation
Association: gene-gene associations by differential expression of gene A following perturbation of gene B
Measurement: gene expression by L1000 assay

Increased expression (250):
TIMM22, SRC, PEG10, MMP1, CXCL10, JUNB, ANXA3, CXCL11, IKBKE, GPX3, CREB1, IFITM3, FHL1, ATP9A, XIC, RTN2, SERPINB2, PLA2G2A, GBP1, VNN1, CCL4, BMP2, TARS1, SLC7A11, PHACTR2,
CCL20, CTSZ, GNAS, C1QA, CXCL5, ARMCX2, EFNB2, GSAP, TNFSF10, MEST, KLF2, GNG11, MXRA7, GALNT7, BHMT2, PEA15, TENM3, TNFRSF21, ACTC1, PLIN1, PTGER4, BIK, HSPA8, CNTN1, IDO1,
CD69, EDN1, SPRY1, LGALS8, C2CD2, CTH, RBPMS, IL1B, PLK2, ACTA1, ALDH3A2, ADAM10, HSPA1A, MYOF, CITED2, BIN1, DYNC1LI2, BASP1, PLAAT3, RIT1, GPR88, KCTD14, PXDN, AGO3, HNMT,
LGALS13, SERPINB8, IL32, RHOBTB3, CAV1, KRT18, DNAJA1, CKAP4, SLN, P3H2, TTN, ATF7IP, CNN3, EXT1, FADS3, AMIGO2, COL4A5, SNHG14, ADIPOQ, ALOX5AP, FUT8, CAPZB, USP47, MMP10, GATA6,
GPX1, PPP1R15A, AAMDC, LGALS3BP, CA11, MAN2A1, ALG8, GOLT1B, CCNA2, CXCL8, MTCL1, PRSS21, PTPRM, SPINK4, CKM, DUOX2, TM4SF1, TMEM14A, ADA, CRYAB, SPATA20, IFI44L, TRIB3, DUSP2, GLS,
JMJD6, ICE1, MARCHF6, PRSS23, HMGN3, COL4A6, TOB2, HSPB1, SIRT3, EPB41L3, PRDX1, ADH5, CIDEC, HSPB8, MTRR, TFPI2, CLEC2B, LCN2, UBE2D1, RIC8A, SLC2A6, CHORDC1, PLOD2, PBXIP1, NPY,
SENP6, SLC25A24, NAV2, GZMA, YME1L1, PIK3C2A, MYL1, PAPSS2, GASK1B, SERPINB1, CASD1, CAMK1, MAP7, SOD2, GBP2, SLCO1B3, LPCAT1, SULT1C2, AHCYL1, PGGHG, NPC1, KLHL41, TPM4, GRAMD2B, NNAT,
ATP6V1D, NES, TFF1, AKR1B10, DDR2, IFI16, FKBP1A, VASP, BEX3, ADSL, RCAN1, CD40, AMOTL2, MLLT3, LCK, CD164, LAPTM4B, GRK5, EIF4G3, AIM2, MCL1, TXLNA, AKR1B1, KRAS, MAB21L1,
PFKP, TNNC1, KMT5B, IFRD1, LSS, RGL1, ASPH, CUX1, CPM, ADGRE1, NDFIP1, SIK1, LAMB3, MYC, TBX3, HSPA5, FNDC3B, LY96, PXDC1, PROCR, MCTP1, MIR22HG, SPATS2L, RFTN1, AUTS2,
TOPORS, ELL2, COPB1, ANXA10, GTF2E2, G0S2, MED17, ID1, PDGFD, RHOB, AKAP8L, TRIP6, BST2, DLG1, ST6GALNAC5, RELB, CP, HMOX1, CXCL13, ASS1, ID3, CD79B, ADAMTS1, ASNS, STC2

Decreased expression (250):
TIMM9, FGFR3, SLC5A6, SPARC, IDH2, SDC1, TMT1A, CXCL12, BGN, CSTA, SERINC5, RPS4Y1, SLC1A1, ALDH5A1, LMO2, RAB25, SYBU, LAMP5, PLK1, GUCY2C, THBS2, PROM1, CDH1, MGP, CRIP2,
NRN1, MYBL1, GPM6B, CCNB2, PLN, SORBS3, DPEP1, E2F2, HERPUD1, NPEPL1, HEPH, KRT23, MYH11, METRN, STEAP3, ABCC5, EPCAM, MPO, CCP110, PTPN3, TNFSF13B, LY75, MT1H, NEK2, S100A7,
FOXC1, ALDOC, MT1HL1, XPO7, CLDN8, GPSM2, HMGB3, SLC25A5, DHCR24, CST1, CCNF, CLEC11A, SERPINA1, TPPP3, CDC20, TECR, HOPX, DAXX, PRC1, CXCL14, TMX4, FXYD3, ZFP36L2, TFCP2L1, CA2,
SORL1, TADA2A, COL14A1, CYP4F3, BMP4, ERAP2, HLA-DOB, TACSTD2, LY86, SATB2, HAL, NPY1R, CUTA, UMOD, CLIC5, CHPT1, ACAT1, DSP, DHFR, SLC30A1, THY1, EMP2, H2AC25, MT2A, CENPU,
H2AZ2, C7, FKBP5, RNASE2, DMAC2L, FKBP1B, REXO5, SCD, CYP1B1, ACTA2, CLC, PRIM1, SPP1, APLP2, NOTCH1, HS3ST2, INSIG1, ST6GAL1, MT1G, LYZ, PTPRZ1, VCAN, SLC4A1, ACYP1, GNAQ,
SSBP2, SPARCL1, SCUBE2, CST6, LTBP1, SNHG32, TFRC, SCNN1B, CD302, LORICRIN, LMO3, PAQR4, ASPN, CCL21, ATP5IF1, SCNN1A, RFC5, CDT1, HNRNPA3, GLB1L2, FASN, FOXD1, COL10A1, ACSBG1, LRP4,
CNIH1, RAMP1, FRZB, BPHL, SCD5, PER2, FGF13, ECPAS, ADO, CKAP2, HILPDA, COX5A, HTRA1, SLC37A4, DCXR, GLDC, ITPRID2, NEBL, SFTPC, OSBPL3, SH3YL1, SFN, CEP15, CDCA4, GMPS,
UBR7, CYP4F2, SERPINF2, CALML5, ERLIN1, ABCA3, QPCT, NUP93, IPO13, ZBTB18, GRB7, MT1X, DCN, TSPYL5, SFRP4, CCDC92, HSD11B2, ATP1A1, AHSP, TSPAN7, KIFC1, HMGA1, SERPINF1, EPS8, SERPINA5,
XK, ASF1B, TPSAB1, GAS6, LAMP3, BTK, CFD, CHEK2, COL18A1, CDKN1B, DEFB1, ERI2, GRAMD1C, CASP2, CRISPLD2, FAR2, ASRGL1, KRT2, THEM6, TRPS1, CMAHP, PQBP1, GJB1, SQLE, HELLS,
NUP85, NT5E, ERF, CDKN3, CDC45, RAPSN, GINS1, ELANE, SMYD2, LUM, RARRES1, SRPX, DNAJC6, KHK, RPL36AL, COX4I1, SPINT1, ZMYM3, NAAA, GSTO1, CRAT, ALAD, ELOVL2, SFRP1, TRAPPC2
